# CPC001 PC3 6H-pyrrolidinedithiocarbamate ammonium-10.0

Organism: Homo sapiens
Source: Enrichr library LINCS L1000 Chem Pert
Set type: genes differentially expressed after treatment with a drug or compound
Resource: https://clue.io/

Up-regulated or higher (40):
- TMEM258 (transmembrane protein 258)
- AP3S2 (adaptor related protein complex 3 subunit sigma 2)
- AOX1 (aldehyde oxidase 1)
- ARHGAP35 (Rho GTPase activating protein 35)
- RPL4 (ribosomal protein L4)
- CEP97 (centrosomal protein 97)
- CYP2E1 (cytochrome P450 family 2 subfamily E member 1)
- BRD3OS (BRD3 opposite strand)
- ELK4 (ETS transcription factor ELK4)
- ACTL6B (actin like 6B)
- IRF5 (interferon regulatory factor 5)
- BABAM2 (BRISC and BRCA1 A complex member 2)
- PTK2B (protein tyrosine kinase 2 beta)
- EP300 (EP300 lysine acetyltransferase)
- CAP2 (cyclase associated actin cytoskeleton regulatory protein 2)
- WASHC3 (WASH complex subunit 3)
- DICER1 (dicer 1, ribonuclease III)
- ZNF586 (zinc finger protein 586)
- SNHG20 (small nucleolar RNA host gene 20)
- ANKRD12 (ankyrin repeat domain 12)
- AMZ2 (archaelysin family metallopeptidase 2)
- MELK (maternal embryonic leucine zipper kinase)
- ANKRA2 (ankyrin repeat family A member 2)
- CD81 (CD81 molecule)
- INPP5B (inositol polyphosphate-5-phosphatase B)
- AASS (aminoadipate-semialdehyde synthase)
- IGHM (immunoglobulin heavy constant mu)
- B3GALT1 (beta-1,3-galactosyltransferase 1)
- CALCB (calcitonin related polypeptide beta)
- HSPH1 (heat shock protein family H (Hsp110) member 1)
- ATF7IP (activating transcription factor 7 interacting protein)
- ANK1 (ankyrin 1)
- GORASP2 (golgi reassembly stacking protein 2)
- ATP6V1E1 (ATPase H+ transporting V1 subunit E1)
- FLT1 (fms related receptor tyrosine kinase 1)
- ERLIN1 (ER lipid raft associated 1)
- CLN3 (CLN3 lysosomal/endosomal transmembrane protein, battenin)
- PHGDH (phosphoglycerate dehydrogenase)
- CASKIN2 (CASK interacting protein 2)
- ALDOB (aldolase, fructose-bisphosphate B)

Down-regulated or lower (18):
APMAP, ARHGAP33, CCDC33, CCDC40, CCHCR1, CDC14B, DPYSL4, DSN1, ERLIN1, HBB, HLA-DRA, IL22RA1, KAZN, KIAA0319L, MAPKAPK2, PDE4DIP, RADX, TMEM230
